CPC012 MCF7 24H-BRD-A20697603-10.0
Homo sapiens, Enrichr library LINCS L1000 Chem Pert

Set type: genes differentially expressed after treatment with a drug or compound
Resource: https://clue.io/

Up-regulated or higher (144):
- DDX28 (DEAD-box helicase 28)
- VWA7 (von Willebrand factor A domain containing 7)
- LOX (lysyl oxidase)
- EDEM3 (ER degradation enhancing alpha-mannosidase like protein 3)
- HSP90B1 (heat shock protein 90 beta family member 1)
- PLCE1 (phospholipase C epsilon 1)
- TP53BP1 (tumor protein p53 binding protein 1)
- RBMS1 (RNA binding motif single stranded interacting protein 1)
- CDHR1 (cadherin related family member 1)
- ZWINT (ZW10 interacting kinetochore protein)
- CAPRIN1 (cell cycle associated protein 1)
- ARHGEF10 (Rho guanine nucleotide exchange factor 10)
- CPD (carboxypeptidase D)
- MAPKAPK5-AS1 (MAPKAPK5 antisense RNA 1)
- KCNK7 (potassium two pore domain channel subfamily K member 7)
- PKLR (pyruvate kinase L/R)
- MIS18A (MIS18 kinetochore protein A)
- FBXO24 (F-box protein 24)
- CZIB (CXXC motif containing zinc binding protein)
- MLNR (motilin receptor)
- HAVCR1 (hepatitis A virus cellular receptor 1)
- PROM1 (prominin 1)
- ATP13A1 (ATPase 13A1)
- CEP76 (centrosomal protein 76)
- MVB12B (multivesicular body subunit 12B)
- ALDOB (aldolase, fructose-bisphosphate B)
- PCM1 (pericentriolar material 1)
- OTOF (otoferlin)
- TBC1D1 (TBC1 domain family member 1)
- EPN2 (epsin 2)
- PRPF18 (pre-mRNA processing factor 18)
- DPM2 (dolichyl-phosphate mannosyltransferase subunit 2, regulatory)
- RNF34 (ring finger protein 34)
- ZXDB (zinc finger X-linked duplicated B)
- IGHM (immunoglobulin heavy constant mu)
- ELAC2 (elaC ribonuclease Z 2)
- CNTN1 (contactin 1)
- BDH2 (3-hydroxybutyrate dehydrogenase 2)
- HINT1 (histidine triad nucleotide binding protein 1)
- KNL1 (kinetochore scaffold 1)
- AMZ2 (archaelysin family metallopeptidase 2)
- NCR3 (natural cytotoxicity triggering receptor 3)
- MPIG6B (megakaryocyte and platelet inhibitory receptor G6b)
- MAP2K2 (mitogen-activated protein kinase kinase 2)
- MELK (maternal embryonic leucine zipper kinase)
- HNF4G (hepatocyte nuclear factor 4 gamma)
- ITGB3 (integrin subunit beta 3)
- CCDC144A (coiled-coil domain containing 144A)
- BBX (BBX high mobility group box domain containing)
- NPBWR2 (neuropeptides B and W receptor 2)
- ST3GAL6 (ST3 beta-galactoside alpha-2,3-sialyltransferase 6)
- CCR9 (C-C motif chemokine receptor 9)
- EPHA3 (EPH receptor A3)
- RARB (retinoic acid receptor beta)
- ITGA6 (integrin subunit alpha 6)
- CCL25 (C-C motif chemokine ligand 25)
- SPICE1 (spindle and centriole associated protein 1)
- DTNA (dystrobrevin alpha)
- CFH (complement factor H)
- ABCA2 (ATP binding cassette subfamily A member 2)
- ESR1 (estrogen receptor 1)
- AOX1 (aldehyde oxidase 1)
- SPACA9 (sperm acrosome associated 9)
- LOXL1 (lysyl oxidase like 1)
- NR0B1 (nuclear receptor subfamily 0 group B member 1)
- PNLIPRP2 (pancreatic lipase related protein 2 (gene/pseudogene))
- ABCA3 (ATP binding cassette subfamily A member 3)
- PLS1 (plastin 1)
- DLEU2 (deleted in lymphocytic leukemia 2)
- AKR1B1 (aldo-keto reductase family 1 member B)
- OSER1 (oxidative stress responsive serine rich 1)
- SH3BP5 (SH3 domain binding protein 5)
- CRY2 (cryptochrome circadian regulator 2)
- CAPG (capping actin protein, gelsolin like)
- IFT20 (intraflagellar transport 20)
- HSPA13 (heat shock protein family A (Hsp70) member 13)
- PTK2B (protein tyrosine kinase 2 beta)
- DKK3 (dickkopf Wnt signaling pathway inhibitor 3)
- NR0B2 (nuclear receptor subfamily 0 group B member 2)
- GAPDH (glyceraldehyde-3-phosphate dehydrogenase)
- HSPH1 (heat shock protein family H (Hsp110) member 1)
- APEH (acylaminoacyl-peptide hydrolase)
- HEMK1 (HemK methyltransferase 1, mitochondrial release factors N(5)-glutamine)
- SMC1A (structural maintenance of chromosomes 1A)
- ITGA5 (integrin subunit alpha 5)
- KHDRBS3 (KH RNA binding domain containing, signal transduction associated 3)
- MCTP1 (multiple C2 and transmembrane domain containing 1)
- TFPI (tissue factor pathway inhibitor)
- DVL1 (dishevelled segment polarity protein 1)
- MBNL1 (muscleblind like splicing regulator 1)
- SOX11 (SRY-box transcription factor 11)
- MAU2 (MAU2 sister chromatid cohesion factor)
- UBQLN2 (ubiquilin 2)
- AASS (aminoadipate-semialdehyde synthase)
- GPC1 (glypican 1)
- PPIL2 (peptidylprolyl isomerase like 2)
- C11ORF48
- LMX1B (LIM homeobox transcription factor 1 beta)
- FOXRED2 (FAD dependent oxidoreductase domain containing 2)
- PKP3 (plakophilin 3)
- STIMATE (STIM activating enhancer)
- ASIC2 (acid sensing ion channel subunit 2)
- C5 (complement C5)
- DDX31 (DEAD-box helicase 31)
- ERLIN1 (ER lipid raft associated 1)
- NR3C1 (nuclear receptor subfamily 3 group C member 1)
- KAT7 (lysine acetyltransferase 7)
- SHTN1 (shootin 1)
- DSG2 (desmoglein 2)
- ADCYAP1 (adenylate cyclase activating polypeptide 1)
- NOP14-AS1 (NOP14 antisense RNA 1)
- TLCD3A (TLC domain containing 3A)
- PRY (PTPN13 like Y-linked)
- CRTC3 (CREB regulated transcription coactivator 3)
- AQP1 (aquaporin 1 (Colton blood group))
- PMP22 (peripheral myelin protein 22)
- IL16 (interleukin 16)
- SIGLEC8 (sialic acid binding Ig like lectin 8)
- SYNGR3 (synaptogyrin 3)
- HSD17B11 (hydroxysteroid 17-beta dehydrogenase 11)
- HDC (histidine decarboxylase)
- HERC6 (HECT and RLD domain containing E3 ubiquitin protein ligase family member 6)
- ENDOU (endonuclease, poly(U) specific)
- LMO4 (LIM domain only 4)
- ETV2 (ETS variant transcription factor 2)
- ZNF586 (zinc finger protein 586)
- HNRNPH2 (heterogeneous nuclear ribonucleoprotein H2)
- DTL (denticleless E3 ubiquitin protein ligase adapter)
- AMT (aminomethyltransferase)
- PMM2 (phosphomannomutase 2)
- TM2D3 (TM2 domain containing 3)
- DBH (dopamine beta-hydroxylase)
- NR2F6 (nuclear receptor subfamily 2 group F member 6)
- ADH5 (alcohol dehydrogenase 5 (class III), chi polypeptide)
- LIMCH1 (LIM and calponin homology domains 1)
- FOXC2 (forkhead box C2)
- WASHC4 (WASH complex subunit 4)
- DICER1 (dicer 1, ribonuclease III)
- LYRM1 (LYR motif containing 1)
- EPS8 (EGFR pathway substrate 8, signaling adaptor)
- PTPRC (protein tyrosine phosphatase receptor type C)
- FAM234B (family with sequence similarity 234 member B)
- PTMA (prothymosin alpha)
- RABL6 (RAB, member RAS oncogene family like 6)

Down-regulated or lower (193):
AASDHPPT, ABCD1, ABHD2, ACTB, ADAM10, ADAM5, ADK, ADO, AFF1, AFM, AGK, AHCYL2, ALDOC, ALPG, ANXA2P3, APAF1, APC2, APMAP, APOC4, ARHGAP33, ARL1, ARL6IP4, ARRB1, ASB1, ASGR2,
ASMT, ASTN1, ATM, ATP2A3, ATP6V1D, ATP7A, ATP9A, BAD, BBS10, BCAR3, BCL6, BID, BMP2, BTN3A1, C2CD2, CA14, CACNB1, CADM4, CALM3, CAND1, CAND2, CAPN2, CAPN9, CASP10, CASP2,
CCDC33, CCDC40, CD33, CD3G, CD4, CD40, CD47, CD80, CD84, CD86, CDC14B, CDC25A, CDS2, CENPA, CES3, CFAP410, CHAD, CHD4, CHIC2, CHUK, CLCA1, CLEC5A, CLIC4, CMA1, CNOT4,
CNPY2, COL5A1, COLEC11, CR2, CTDSP2, CTNNA1, CTTN, CYB5R4, CYP1A1, DAXX, DBP, DBT, DCAKD, DCP1A, DCTN1, DDX27, DEGS1, DHRS7B, DIAPH1, DMPK, DNAJC4, DOT1L, DSP, DUSP3, DYNLL1,
DYRK1B, EFCAB14, EFNA4, EIF4EBP1, ELK4, ELMO1, EMP1, ERBB2, ERG28, ESRRA, ETAA1, FAM184A, FBN1, FBN2, FBRS, FBXO11, FCGRT, FERMT2, FGFR1, FLJ11292, FN3K, FUT2, GAR1, GFI1B, GLRX3,
GNPAT, GOLGB1, GPATCH8, GPD2, GPR161, GRK3, GUCY1A2, GZMH, H2BC8, HACD3, HBB, HDDC2, HLA-DRA, HNRNPL, HOOK1, HPCAL4, HPN, HROB, IFRD2, IGFBP1, IGSF3, IHH, IKBKB, JMJD6, KIAA0753,
KIFBP, KYAT3, LSR, MIR9-1HG, MTCL1, MYL9, NET1, NIBAN1, NOP14-AS1, NPAS2, NR1H2, NR4A3, NT5DC2, NTRK2, OPTN, OXCT1, PIGB, PIK3R3, PMS2P1, POP4, PSMG1, PTPRC, RAB27A, RGS10, SACK1E,
SHB, SKP1, ST3GAL5, STAT5B, SYNE2, TBC1D31, TGFBR2, TIMM17B, TJP1, TMEM230, TOR1A, TPD52L2, TRAPPC6A, UFM1, WSB1, ZC2HC1C, ZMYM2, ZNF862
